Silenced gene: FBXO38
Species: Homo sapiens
Database: CM4AI KOLF21J CRISPRi Gene Perturbation Atlas, Harmonizome

Up-regulated genes (230):
FATE1, PHGR1, OR9Q1, MGST2, ULK2, FAM153A, GP5, PRLHR, TAF1, SLCO2B1, TNNI1, KRTAP5-2, KIF12, CACNA1S, CCL5, GARIN6, NCALD, DLK1, RHOJ, KRT80, LHX5, NT5C3A, TRPM2, HNRNPUL2, SHBG,
ATL1, IGFL3, FMOD, PADI1, SMYD1, VPS37C, LYVE1, MYO16, LACC1, CTAGE9, PLEK2, ZBTB8B, PLAAT2, NECTIN4, CLIP4, CELF3, CLEC12A, C15orf62, OR9H1, DUSP8, ATG4C, NCCRP1, HMX1, MS4A15, C22orf42,
RAB36, WFDC1, CCDC187, ADAT3, PEX5L, MAEL, ZNF195, CSF2RB, SPINK14, SLC25A41, OIT3, GP1BB, RORC, DUOXA1, LPA, PCDHB6, TRAT1, UPK3A, TTC9B, STOML2, ZMYM5, FNDC7, AGRN, CLXN, DDX53,
OPA3, THEM5, SPAG8, CD6, EXTL1, NTRK1, ROS1, ZAR1L, DNAAF6, PRB3, TEX46, TRIOBP, GTPBP10, HCLS1, SPATA25, COMMD1, CBY2, PGR, ADRA1B, FGFBP2, KNL1, LRG1, LTK, GRM6, SASH3,
MS4A6E, ANKS4B, FGF7, C9, ATP13A1, ZBTB21, RSPH6A, LMOD2, MSLN, BAP1, NBR1, SH2D6, LRRC8C, VAV1, SPINT4, NOTCH2NLR, SLC19A1, EVPLL, ZNF655, OXER1, PPBP, HNF1B, CLEC18C, C1QTNF9, FAM177B,
ZNF90, HSPB6, FUBP3, SOHLH1, OR1C1, PPP1R27, IFITM10, BMP3, TDRD9, TSHZ1, H3C13, FAM131C, PIDD1, LILRA4, SWI5, ALPG, NMUR1, GPR61, SRFBP1, ETV2, SLC6A13, B3GALT2, SLC6A9, AMIGO3, NKPD1,
KCND3, C1QBP, DAO, CD38, CTSS, LILRA6, OR56B1, PSORS1C1, PIGZ, CCDC9B, ST18, C2CD4A, PMP2, OR1F1, AKNAD1, KCNJ15, RAET1G, PPEF2, GTSF1, AXDND1, MICALL2, PATE2, ADAM2, IRF1, KIF16B,
FOSB, SOSTDC1, GPD1, TMEM170B, ART1, CEACAM8, PNLDC1, SCN10A, FRK, SWSAP1, TTC39A, DAND5, VTCN1, PON1, RERGL, MS4A5, UBE2J2, NAPSA, CHIT1, UCK1, CFHR4, ZNF706, SLC26A4, CFAP276, TEX13B,
SLC28A2, TANK, TOMM20L, COMP, PAX6, ECM1, SLC9A3, FGFBP1, PTPN20, CDH17, HHIP, CD28, DDX43, TFPI, PTP4A1, VPS26A, SPDYC, FOXG1, CARD18, ITGA11, THTPA, NEURL3, SLA2, PTPN22, HES7,
CRYBA1, SYNE3, SLC10A6, MEP1A, AMER3
